Organism: Homo sapiens
Source: Harmonizome dataset NIBR DRUG-seq U2OS MoA Box Gene Expression Profiles
Set type: drug perturbation
Association: gene-drug perturbation associations by differential expression of gene following drug perturbation
Measurement: gene expression by RNA-seq

Increased expression (6):
- ANXA2 (annexin A2)
- POLR2L (RNA polymerase II, I and III subunit L)
- ARF6 (ARF GTPase 6)
- RPL18A (ribosomal protein L18a)
- RPS18 (ribosomal protein S18)
- IRAK1 (interleukin 1 receptor associated kinase 1)

Decreased expression (2):
REEP6 XAGE1A

Gene set: BE-33-IM71_0.1uM
Dose=0.1uM, 1-Naphthalenecarboxamide, 6-[(2-amino-4-pyrimidinyl)oxy]-N-[4-fluoro-3-(trifluoromethyl)phenyl]-, VEGFR-2 (FLK-1/KDR) Inhibitors targeting KDR (Novartis, 16071550)
Link: https://pubchem.ncbi.nlm.nih.gov/compound/16071550
